Organism: Homo sapiens
Source: Enrichr library LINCS L1000 Chem Pert
Set type: genes differentially expressed after treatment with a drug or compound
Resource: https://clue.io/

Up-regulated or higher (81):
ABCC8 ABCD3 ACAA2 ACVR1 ADAMTS8 ADH5 AGPAT4 ALDOB ANKRA2 APMAP APOE ARHGAP28 ARHGAP6 AURKA BATF C19orf53 CA12 CACYBP CARD10 CASKIN2 CAT CBFA2T2 CBLL1 CD55 CD81
CDC14B CDK2 CERS4 CHRDL1 CIZ1 CLCN7 CLN3 CLTA COPZ1 CYP4F11 DCAF11 DFFB DPF2 DPYSL4 EDDM3B EN2 ENPP1 EP300 EP400 ERAL1 FAM149B1 FLJ42627 GHR GMNN GNB5
GRN GUCY1A2 HADHA HEMK1 HLA-DRA HNRNPA3 IGFBP1 IQGAP1 ITGB5 JMJD7 JUN KCNJ12 LAGE3 LHCGR NAXD NKAPD1 NOTCH1 PSMA7 RBM15B SLC2A6 SLC3A2 SMYD3 SNCA SPAG7 TANK
TCP11L1 TDRD3 TENT4A TLCD3A TMEM230 XPNPEP2

Down-regulated or lower (37):
CALM3, UBE3C, CABIN1, RBM6, ANO3, EMILIN1, DICER1, APBB2, CLINT1, OXCT1, NR0B2, EML3, ZMYM2, SIGLEC8, ZNF862, SMNDC1, CTTN, DTNB, BAX, RECK, SLC4A5, NUS1P3, FKBP4, ACSL5, ANXA2P3,
CDK10, JADE2, WNT6, PAICS, ACSM1, DSP, ECEL1, BAD, SPICE1, HNRNPH2, CBS, ELK4

Set: CPC012 VCAP 24H-BRD-K82837433-10.0
